Organism: Homo sapiens
Source: Harmonizome dataset LINCS L1000 CMAP CRISPR Knockout Consensus Signatures
Set type: gene perturbation
Association: gene-gene associations by differential expression of gene A following perturbation of gene B
Measurement: gene expression by L1000 assay

Increased expression (249):
LTF, HK2, LCN2, S100A9, S100A8, REG1A, NEAT1, CCP110, PDZK1IP1, DHDDS, CTSE, SPINK1, TM4SF1, SFRP1, CRYAB, SLC4A4, SERPINA3, PCNA, CXCL8, LGALS13, S100A12, PPP1R3C, MAP4K4, PLAAT4, CHI3L1,
DCT, CD320, OLFM4, CITED2, CSGALNACT1, CASP10, ASNS, LEF1, STC1, TCN1, PLIN1, AK4, EGR1, GNA11, IL13RA2, MIA, S100A10, LPAR6, TMEM158, XPNPEP1, P2RX5, SSX1, ACSL1, CHAC1, TRIB2,
NRN1, ALOX5AP, DUOX2, DUSP5, GALNT12, AKR1B10, ITGA7, SH3BGRL3, STAT6, ARG2, SLC2A3, REG3A, PDLIM4, CIDEC, GSTM3, ACTG2, ADIPOQ, LY96, ZEB2, PRAME, LYST, DEFA4, NIBAN1, KAZN, PLBD1,
PGD, ORM1, CLTA, MMD, UPP1, CD74, FCGBP, FN1, OXA1L, ANXA4, DYNC1I1, GABARAPL1, ELANE, ACLY, NOTCH2, SCD5, MMP8, GFPT2, SERPINB2, DNAJA3, NRIP3, SLC5A6, BTG3, KANK1, DDR2,
ZBTB35, AGTR1, RNPS1, S100A11, TPM2, GDE1, FLNA, HSD17B11, ZNF593, RETSAT, CRABP1, TGFBI, GABRP, DES, PGGHG, APOD, ETS1, FNDC3B, CLEC5A, SPR, RBMS1, MGAM, G0S2, FKBP11, SLC7A8,
GLS, GCG, FMOD, RXYLT1, NUPR1, ITGAM, NUDT9, KIF20A, MBNL2, CEACAM7, POLR2D, KLRB1, IL7R, CENPU, DPYD, PLK2, MMP14, MELK, CITED1, S100A6, CD82, CYP1B1, TMBIM1, IL24, DYNLL1,
CFB, CNN3, GABRE, CD44, CROCCP2, GNG11, DEFB1, HSPA1A, KRT81, YARS1, RPS17, SV2B, KDM3A, CRISP3, RSL1D1, MAPK8IP3, RCBTB2, MS4A3, MMP7, RTN4, FOSL2, EIF3D, RNF6, SELL, AKAP12,
PDE1A, PLOD1, ACACB, PPFIBP2, STOM, CENPE, ADM, ABCA8, H2BC12, PNPLA2, TFPI2, GPM6B, COPS7A, PLS3, MGP, DDIT3, BTG1, POLR1D, IFITM2, RERE, PPP1R15A, NPEPL1, GCNT3, ASPH, EVI2A,
TPSAB1, PITX3, LEP, AZU1, TTR, RHOB, C1GALT1, RDH5, LMOD1, DPP4, HLA-DQA1, RNASE1, RRM2, FAM117A, ZIC1, HMOX2, KLHL21, ADGRL2, CYP1A2, MAN1C1, CHMP5, TGOLN2, UGP2, H2AC6, G3BP1,
PPP1R1A, IKBKE, POLR2A, BTN3A3, VLDLR, ORC1, MBOAT7, NEUROD1, CDC42, OSTM1, CHRDL1, SCAMP4, PRF1, SHC1, NID2, CNN1, LAMB1, DLX5, IL1R2, MCAM, SRC, VTCN1, DCHS1, ETV5

Decreased expression (249):
ALCAM, MAP7, DLK1, NEBL, TMEM176B, PAPSS2, SELENOP, PSMD10, ACKR3, ID1, MSLN, DSP, MNAT1, ABCG1, CLIC5, ASCL1, PUF60, TIMP3, PTK2, CLDN3, EPCAM, CDC20, IMPA2, TMEM176A, TNNT1,
CCN2, FBN2, MUC16, SPON1, ETS2, TMSB15A, DDAH2, SPINT2, SCGB1D2, CXCL9, TSPAN12, PODXL, ANOS1, OXTR, ANO1, LTBP2, MXRA5, HOPX, HMGCS2, SLC39A8, ME1, CP, MEIS1, BGN, MYH10,
RAPSN, CD200, HAL, ESRP1, HMGB3, THY1, DPYSL2, NUCKS1, CHODL, PTHLH, RIMBP2, RPS6KA2, RGCC, MMP12, CPE, SYT17, CALB1, RAB25, IGFBP2, PHYH, SYBU, SCGB2A1, FZD10, ANXA6, HPGD,
MEF2C, ALDH5A1, LOXL1, RPS6KA1, CXCL14, HEY1, ELF3, MSMO1, CEACAM5, SERPINB5, HMGCS1, DST, FASN, HSPD1, CBX1, TSPAN13, HACD3, RARRES2, CH25H, ESR1, CHST15, CLU, EGLN3, DACH1, PALLD,
CCNB1, PLEKHF2, MAP3K5, CHCHD7, IDI1, DDHD2, PERP, SORL1, PXMP2, SLC38A1, ECI2, NCOR2, TOMM70, SLC2A4RG, HSDL2, SCGB2A2, MYB, CTSH, NQO2, RBPJ, GLRX5, FADS1, RAB40B, NEDD9, H2AZ2,
UGT2B17, UBR5, LPCAT1, TMEM14A, CPT1A, LAMP3, SERPINB6, CD9, SEMA5A, NPTX2, TESC, NETO2, VAPA, CD81, CDKN1B, RAI2, INHBB, JAG2, SOX17, GCH1, SLC15A2, EAF2, GPX3, RFC5, TCF4,
ID4, GRAMD1C, PBX1, ATP6V1A, EMX2, TPBG, IL15, DDX11, SLC27A2, GAS6, MATN2, PKP2, BIRC5, COX16, SIX1, ARMCX6, CDH6, RUSC1, SFTPC, AQP3, SMAD2, CELSR1, ARHGAP29, PRPS1, F2R,
SQLE, AEBP1, ALPP, ITM2C, CYP2J2, FTH1, ENY2, P4HA1, CDYL, SLC39A4, ANKRD46, ARHGEF10, GNG10, PGM3, COL4A3, NIPSNAP2, ATP7B, KIF1A, SAC3D1, BPHL, KCNN2, RAB11FIP1, S100P, PPP1R14B, FUT1,
PYCR1, UBE2N, HDGF, ATP2A2, ATG3, ZBED1, PTP4A3, TNNC1, F2RL1, SYT1, FST, PIR, MRPL12, SLC47A1, TXNIP, ENPP4, HMGA1, IL20RA, KLHL23, RIDA, SIAH2, PCF11, ACAT1, AUTS2, AKT1,
VOPP1, VPS51, UPK1B, TFF3, PJA2, BAD, GRB14, SRI, UBL3, TFG, STON1, STK3, CDH1, SLC6A1, NRCAM, SCRIB, ADAM28, ASRGL1, SDC3, LLGL2, IRS1, TOP6BL, LPAR1, NR2F6

Gene set: ULK2
unc-51 like autophagy activating kinase 2. This gene encodes a protein that is similar to a serine/threonine kinase in C. elegans which is involved in axonal elongation. The structure of this protein is similar to the C. elegans protein in that both proteins have an N-terminal kinase domain, a central proline/serine rich (PS) domain, and a C-terminal (C) domain. The gene is located within the Smith-Magenis syndrome region on chromosome 17. Alternatively spliced transcript variants encoding the same protein have been identified. [provided by RefSeq, Dec 2008] (NCBI Entrez Gene Database, 9706)
Link: https://ncbi.nlm.nih.gov/gene/9706
